Organism: Mus musculus
Source: Enrichr library RNAseq Automatic GEO Signatures Mouse
Set type: genes differentially expressed between conditions of a GEO RNA-seq study

Up-regulated or higher (250):
Gm6733, Sult1a1, Rbp7, Hamp2, Bcam, Pik3r6, Ces2g, Entrep1, Ephx3, Rpl9-ps7, Ushbp1, Tmem252, Ifi203, Nherf2, Gamt, Hbb-bs, Rasd1, Gm6969, Rgcc, Mpz, AU021092, Kdr, Otoa, Ccm2l, Tulp2,
Cntn3, Nat8, Slc39a5, Rasgrp3, Tek, Galnt6, Aifm3, Cela3a, Ripor2, Depp1, Flt4, Slc35f4, Adgrf5, Shank3, Susd2, Slc6a4, Angptl7, Fmo2, Cyp4b1, Syt15, Rab26, Clec14a, Ly6c1, Aadac, Vtn,
Mgll, Sp100, Gm19065, Tstd1, Derl3, Cobl, Hba-a1, Trib2, Pbld2, Gm15459, Cyyr1, Padi2, Txnip, Pla2g1b, Zg16, Myom3, Fosb, Fabp4, Arap3, Acvrl1, Upk3b, Ces1d, Lgals12, BB114814, Acacb,
Ppp1r1b, Ctrc, H2-Eb1, Hba-a2, Rapgef5, Bche, Pik3c2b, Casp9, Copz2, Slc27a3, Dusp1, Nphs1, Galnt15, Rapgefl1, Fgf1, Sostdc1, Spag1, Hecw2, Fam107a, 1810018F18Rik, Tmem255b, Zfp366, Crispld1, Ace, Fgfr3,
Pcdh17, Zfp36, Col4a3, Jam2, Ces2e, Pkn3, Camk1d, Aldh7a1, Gata2, Apoc1, Plpp5, Agr2, Npas4, Eef1akmt3, Sema3g, Ggt1, Dpep1, Sema4g, Il1r2, Adcy4, Slc22a4, Itga10, Gimap6, Robo4, Selp,
Arhgdig, Dgka, Bcat2, Gjb1, Arhgef10, Acss1, Cys1, Pdia2, Myh11, Gm12191, Amy1, Sox18, Ifi44, Alpl, Flt1, Epas1, Fos, Adam33, Tmem88, Il22ra1, Gas6, Tie1, Tm6sf2, Rapgef3, Klk1b5,
Slc41a3, Aqp12, Sost, Arhgef15, Cavin2, She, Pcp4, Tbxa2r, Shank1, Zbtb46, Bmx, Mmrn2, Tff2, Dysf, Asap3, Hbb-bt, Parva, Plvap, Fgf21, Cyp2d22, Proser2, Fgd5, Gabra4, Adgrl4, Eepd1,
Rasgrp2, Nos3, Nmnat2, Tmed11, Gzma, Rtp1, Pipox, 3425401B19Rik, Mapk12, Sgcz, Casq2, Plpp1, Arhgef25, Chdh, Ehd4, Clec1a, Thbd, Col13a1, Cd300lg, Trpc4, Slc25a45, Acbd4, Rbpjl, Pah, Unc45b,
Cyp4f14, Emcn, Egfl7, Pcp4l1, Scn4b, Septin4, Aqp8, Gpt, Slc30a2, P2rx1, Gcdh, Amy2b, Kank3, Lrrc3b, Aqp1, Cd74, Podxl, Ppp1r16b, Acad8, Gnmt, Ptprb, Ache, Alox12, Magix, Bglap3,
Enpp6, C1qtnf9, Acsf2, Rnf144b, Esam, H2-Aa, Pamr1, Btnl9, Aass, Sdr9c7, Col4a4, Rpl30-ps10, Galnt4, Exoc3l2, Ca4, Tmem204, Esm1, Zdhhc22, Prkch, Kcnip2, Bmp6, Aldh1a7, Slc38a5, Podn, Klf15

Down-regulated or lower (250):
Adam9, Aff4, Agfg1, Akirin1, Anln, Ap1s2, Apobec1, Arg1, Arhgap11a, Arl6ip1, Armc10, Arrdc3, Asb4, Asf1b, Aspm, Atad2, Atl3, Atp11b, Atp6v1a, B230219D22Rik, Bhlhe41, Bid, Birc5, Brca1, Brwd3,
Btbd8, Btg3, Bub1, Bub1b, Bzw1, Ca15, Cacna2d4, Caprin1, Casp8ap2, Ccna2, Ccnb1, Ccnb2, Cdca2, Cdca3, Cdk1, Cdnf, Cenpa, Cenpe, Cenpf, Cenpi, Cip2a, Ckap2, Ckap2l, Clspn, Clstn2,
Col5a2, Col6a3, Ctsb, Ctso, Daam1, Dck, Dcp2, Ddx31, Diaph3, Dlgap5, Dsn1, Dtl, Eaf1, Ect2, Epb41l4a, Epdr1, Erap1, Ercc6l, Erich6, Esco2, Exo1, Fam163a, Fam91a1, Fancd2, Fem1b,
Fignl1, Fn1, Gabbr2, Gas2, Gas2l3, Gch1, Gclc, Gclm, Gls, Gm6548, Gnai3, Gpx2, Gria3, Gsdma, Gtse1, Gsr, Gxylt1, Hells, Hmgb2, Hmmr, Hmox1, Hpgds, Hsd17b7, Hspa14, Hspa8,
Hunk, Id2, Idi1, Igf2bp2, Igfbp5, Ikbkg, Inpp5f, Ireb2, Itgav, Jade1, Kctd5, Kctd9, Kif11, Kif15, Kif20a, Kif20b, Kif21a, Kif23, Kif2c, Kif4, Knl1, Knstrn, Kntc1, Kpna2, Lgmn,
Lmo7, Lrtm2, Lyplal1, Lyz2, Mad2l1, Map2, Map3k2, Mapk6, Mastl, Mcm4, Mcm6, Mcm8, Melk, Mex3b, Mis18bp1, Mki67, Mms22l, Mpeg1, Mybl1, Nabp1, Ncapg, Ncapg2, Ncaph, Nebl, Nek2,
Neto2, Nipsnap3b, Nudt11, Nudt21, Nuf2, Nup160, Nup205, Nusap1, Id3, Pak3, Paqr9, Pard6g, Parpbp, Pbk, Pbxip1, Pcdhb17, Pcolce2, Pde4b, Pdk4, Pdzd8, Pea15a, Peg10, Pgap1, Pign, Pik3c2a,
Pnma8a, Pola1, Polq, Postn, Ppat, Prc1, Prom1, Psmd1, Ptbp3, Ptprt, Pxk, Racgap1, Rad18, Rad51ap1, Rbbp7, Rbpms, Rlim, Rnf150, Rprd1a, Rragb, Rrm1, Rwdd4a, Scarb2, Scn9a, Selenot,
Sgo2a, Shcbp1, Shisal2b, Slc44a1, Slc4a10, Slc7a11, Slco1a6, Slfn9, Smarcc1, Smc2, Smc4, Sowahc, Spag5, Spdl1, Srxn1, St3gal5, Stat3, Stil, Stk26, Stmn1, Susd1, Sv2b, Syt11, Tbc1d31, Tfrc,
Tgfbr1, Top2a, Topbp1, Tpx2, Trim59, Trpc1, Ttk, Twf1, Txnrd1, Ube2c, Ugt1a6a, Ugt2b34, Uhmk1, Vat1l, Vrk1, Vwa5a, Washc4, Wee1, Rad51, Xrcc6, Ywhag, Ywhah, Zfp367, Zwilch, Zwint

Set: Active Enhancers Secretion Risk GSE69889 1
Study: GSE69889
